Silenced gene: PPP3R1
Species: Homo sapiens
Database: CM4AI KOLF21J CRISPRi Gene Perturbation Atlas, Harmonizome

Up-regulated genes (231):
GPR21, SULT2A1, ST6GALNAC1, MDH1B, PLCXD3, VSIG1, PLA2G5, STAM, PDE1B, ABHD1, ISLR, ABHD16A, TUBB8B, WFDC1, NPIPA3, IZUMO4, U2SURP, LRIG1, IL23R, JDP2, DHH, TTC19, COL19A1, ANXA2R, DRC1,
DSPP, TMOD3, SLC6A13, POU2AF1, DQX1, PRR29, NCKAP1, MTMR3, IL2RA, TENT2, ABCA13, TMPRSS13, GTF3C3, GMFG, TNFRSF6B, MLXIP, CDK5R2, C4orf17, CSNK2A2IP, EDDM3A, SERTM1, OR1R1, MAP7D2, UCP1, ZFP57,
ZNF14, CLCA1, GBP6, ATOH7, PGAM5, VCX3A, FGF21, DIPK1C, FOXN4, MEIS1, C2orf78, LAIR1, MRPS17, SLC34A1, SPATA22, KLK13, PRIMA1, IL1R1, SNN, ACAP3, DLK2, BSX, OR56B1, CASQ1, CCNO,
STX16, ADCY5, GLT1D1, ZBTB6, PRDM12, DSG3, CSPP1, CCDC27, IRF4, HUS1B, MUC16, HHIPL2, NRSN1, NQO1, TRPM7, C1orf141, CIBAR2, GOLGA6B, PATE2, ZBTB9, OR52P1, KCNQ3, MGAM, IL13RA2, TLR8,
LORICRIN, SPDYE4, ZCCHC12, NOTO, PTCRA, CTSE, TSLIG1, CFAP107, FOXC2, OR10A2, DMP1, ASCL3, IL18R1, PENK, ERMN, WWC3, SLC16A6, CTAG2, NPFFR1, ZNF804A, THOC7, EVPLL, LRRC74A, HEATR9, MPL,
CCM2L, PTGS1, CAP2, PGC, CAMK2B, MYBPHL, PPIG, CDHR4, CIROP, SMC3, SLC28A3, GLOD5, ALG10B, ZBTB7C, GFRAL, RRAGA, ADCY1, KRT17, GOLGA8N, CPNE6, SAG, WRAP73, LOC124906892, CBLIF, RRAD,
SLC45A2, GJB5, KLHL6, HCN4, TBXT, PDCD2, KCNT1, PGA5, TRIP4, HGSNAT, EPHB3, WFDC9, RAB18, PCDHGA7, TNFSF15, EDN2, CHRNB3, TSPAN4, AMER2, PTTG1, OPRL1, CYP3A4, GATAD1, CLDN2, SH3GLB2,
HIVEP1, ZNF556, SMIM40, BTN1A1, MMP15, CFAP184, TSPOAP1, METTL27, RRH, PTPN1, PDCD2L, OBSL1, SYTL5, MUSTN1, KLRK1, PCDHAC2, EFCAB12, SPEGNB, MEIG1, MYL10, OR2J2, WFDC11, RPEL1, TSSK6, TAGAP,
DRD2, ASMTL, PTGDR2, SMAD2, OR2AJ1, DCTN2, INHBC, F13B, PCDHB8, MAPK8IP2, SSTR5, MTARC1, TXNDC2, ESAM, PPY, HLA-DOB, CXorf65, TAS2R30, SLC35G6, PTPN22, CREB3L1, VWA3A, ELOA2, CERS6, LRTM3,
C1orf105, MFAP5, BPIFA2, ABCA3, NPIPB15, PDE6A
